Organism: Homo sapiens
Source: Enrichr library LINCS L1000 Chem Pert
Set type: genes differentially expressed after treatment with a drug or compound
Resource: https://clue.io/

Up-regulated or higher (27):
- ABCC8 (ATP binding cassette subfamily C member 8)
- CLCNKB (chloride voltage-gated channel Kb)
- CNDP2 (carnosine dipeptidase 2)
- DDB1 (damage specific DNA binding protein 1)
- DNAJB2 (DnaJ heat shock protein family (Hsp40) member B2)
- DYNC1LI2 (dynein cytoplasmic 1 light intermediate chain 2)
- FBLN2 (fibulin 2)
- GABRA6 (gamma-aminobutyric acid type A receptor subunit alpha6)
- GABRP (gamma-aminobutyric acid type A receptor subunit pi)
- HSPG2 (heparan sulfate proteoglycan 2)
- IGKC (immunoglobulin kappa constant)
- IL16 (interleukin 16)
- ITGA2B (integrin subunit alpha 2b)
- ITGB5 (integrin subunit beta 5)
- KCNQ2 (potassium voltage-gated channel subfamily Q member 2)
- KRT5 (keratin 5)
- LIG3 (DNA ligase 3)
- LPAR2 (lysophosphatidic acid receptor 2)
- MAPRE3 (microtubule associated protein RP/EB family member 3)
- NABP1 (nucleic acid binding protein 1)
- PPP2R5B (protein phosphatase 2 regulatory subunit B'beta)
- PRR14 (proline rich 14)
- RBPMS (RNA binding protein, mRNA processing factor)
- SPICE1 (spindle and centriole associated protein 1)
- TJAP1 (tight junction associated protein 1)
- ULK2 (unc-51 like autophagy activating kinase 2)
- ZKSCAN5 (zinc finger with KRAB and SCAN domains 5)

Down-regulated or lower (40):
- DRD1 (dopamine receptor D1)
- CD47 (CD47 molecule)
- CD81 (CD81 molecule)
- H2AC11 (H2A clustered histone 11)
- CCDC33 (coiled-coil domain containing 33)
- ADRB2 (adrenoceptor beta 2)
- FOS (Fos proto-oncogene, AP-1 transcription factor subunit)
- ADGRV1 (adhesion G protein-coupled receptor V1)
- CPS1 (carbamoyl-phosphate synthase 1)
- CREB1 (cAMP responsive element binding protein 1)
- MISP (mitotic spindle positioning)
- PSME3IP1 (proteasome activator subunit 3 interacting protein 1)
- BFAR (bifunctional apoptosis regulator)
- ANKRD12 (ankyrin repeat domain 12)
- CCDC40 (coiled-coil domain 40 molecular ruler complex subunit)
- AGL (amylo-alpha-1,6-glucosidase and 4-alpha-glucanotransferase)
- TIMCC (TIM double twin CX3C motif chaperone)
- GFAP (glial fibrillary acidic protein)
- DCPS (decapping enzyme, scavenger)
- CACNB1 (calcium voltage-gated channel auxiliary subunit beta 1)
- TRIM13 (tripartite motif containing 13)
- CORO1A (coronin 1A)
- EDDM3B (epididymal protein 3B)
- ATP9A (ATPase phospholipid transporting 9A)
- RAB11B (RAB11B, member RAS oncogene family)
- ARHGAP25 (Rho GTPase activating protein 25)
- GMNN (geminin DNA replication inhibitor)
- BACE2 (beta-secretase 2)
- SLC2A6 (solute carrier family 2 member 6)
- UFM1 (ubiquitin fold modifier 1)
- MTCL1 (microtubule crosslinking factor 1)
- CD33 (CD33 molecule)
- CPNE3 (copine 3)
- DLEC1 (DLEC1 cilia and flagella associated protein)
- CCDC25 (coiled-coil domain containing 25)
- DCP1A (decapping mRNA 1A)
- CA12 (carbonic anhydrase 12)
- DENR (density regulated re-initiation and release factor)
- HERC6 (HECT and RLD domain containing E3 ubiquitin protein ligase family member 6)
- AOX1 (aldehyde oxidase 1)

Gene list: CPC012 ASC 24H-BRD-K41924482-10.0
